# Notch1 Reciprocal Secretomes Csm GSE72407 2

Organism: Homo sapiens
Source: Enrichr library RNAseq Automatic GEO Signatures Human
Set type: genes differentially expressed between conditions of a GEO RNA-seq study

Up-regulated or higher (250):
ACP5, ADAM12, ADGRA3, AFAP1L2, AMPD3, ANGPTL4, ANPEP, AREG, ARHGAP22, ARSG, ATP2A3, ATP6V1B2, BAALC, BDKRB2, BMP2, BTG1, BTN2A2, C2CD2, C3, CA12, CBLN2, CCL3, CCL3L3, CCR1, CD68,
CD82, CD9, CD93, CDCP1, CDKN1A, CDKN2B, CEP250, CHST11, CHST2, CNIH3, COLEC12, CORO2B, CSF2, CSF3, CST1, CST3, CTSB, CTSL, CTSS, CXCL1, CXCL2, CXCL3, CXCL5, CXCL8, CYB5D1,
CYGB, CYP26B1, CYP2S1, DCSTAMP, DHX32, DLG4, DNER, DPP4, DRP2, DTX4, DUSP4, DUSP5, DUSP6, E2F7, EGR3, ENC1, ENO2, EPB41L1, EREG, ETS2, ETV1, F2RL1, FAM222B, FAM89A, FBXO32,
FHOD3, FKBP1A, FMNL3, FOXQ1, FRMD4A, FYN, G0S2, GBA1, GDF15, GDNF, GFPT2, GK, GM2A, GNG11, GPR68, GRB10, GRK5, H2AC6, H2BC21, HK2, HPCAL1, HTR7, HTRA1, ICAM1, IDS,
IER3, IL11, IL1A, IL1B, IL24, IL36RN, IL4R, IL6, IRAK2, IRGQ, ITGB3, ITPRIPL2, IVL, JARID2, JUP, KCNJ15, KDM6B, KIAA1217, KIF21B, LAMB3, LAMC2, LCE1F, LCE2A, LCE2C, LIF,
LPCAT1, LPXN, MAFF, MAPK13, MCL1, MEDAG, MIMS2, MLKL, MMP1, MMP10, MMP14, MMP3, MXRA5, MYO1D, NDRG1, NFKBIZ, NPTX1, NPTXR, NR4A3, NRG1, NRIP3, NTSR1, NUMB, OAF, OSMR,
OTUB2, PDE4B, PDPN, PFKFB4, PGPEP1, PHLDA1, PI3, PIM2, PITPNC1, PLAT, PLAU, PLEK2, PLK2, PNP, POU2F2, PRDM1, PREX1, PRSS22, PRXL2A, PSAP, PTGS2, PTPRE, PTPRU, QPCT, RAB31,
RAC2, RGS3, RHBDF1, RIPOR3, ROBO4, RPLP0P2, RRAD, SAT1, SEC14L2, SEMA7A, SERINC2, SERPINA1, SERPINA9, SERPINB2, SH2B3, SH3KBP1, SHC3, SLC14A1, SLC16A6, SLC20A1, SLC25A37, SLC39A14, SLC43A3, SLC6A15, SLC9A1,
SMAD1, SMIM3, SMOX, SNX9, SPRED2, SPRY2, SPRY4, SQOR, SRPX, SRPX2, ST3GAL5, STC1, STEAP3, STX3, SUSD6, SVIL, SYT7, TAGLN3, TBXAS1, TFAP2C, TFPI2, TGM2, THBD, TM4SF1, TMEM132A,
TMEM156, TMEM158, TMX4, TNFAIP3, TNFRSF10B, TNFRSF10D, TNFRSF1B, TNFRSF21, TNFSF15, TOMM34, TPBG, TPCN1, TRAF3IP2, TREM1, TRIB1, TSC22D1, TSPAN14, UBALD2, UBE2E1, VEGFA, VWA5A, WLS, WNT7B, ZC3H12A, ZNF438

Down-regulated or lower (250):
EPB41L2, SDC4, SPEG, LMO7, CCDC80, ATP8B1, DKK1, SYNC, SFRP1, TLE4, HS6ST1, ENAH, MCM6, CEMIP, RECK, CDH2, SACK1D, CDCA5, COL3A1, CAV2, ACAA2, RELN, FSTL1, NIPAL3, DCN,
PCSK7, CDH4, OPN3, NDC80, LOXL3, RACGAP1, TPM4, TMEM237, CAP2, PRSS12, PCDH7, HJURP, TUFT1, JADE1, NNMT, TPX2, DPYSL3, DCHS1, BUB1B, DSP, CSDC2, HEG1, VEGFC, ADGRA2, CCNA2,
CDC20, C1R, B4GALT4, NREP, MCM3, TSC22D3, DRAM1, BDNF, FOXC2, CNN2, NUPR1, MELK, GALNT10, ANO4, SH2D5, ANKRD13A, CSRP2, TYMS, HHIP, TOP2A, AXL, GTSE1, ZFPM2, CALM2, SHROOM3,
FMN2, LZTS1, SLFN11, SPAG5, COL1A2, HSPA2, CTHRC1, TNFSF4, LBH, FST, GAS6, LIMS2, FSTL3, SRGN, TACC3, ID2, COL15A1, FUBP1, NCAPD2, RRM2, BAIAP2L1, JAZF1, EPS8, TENM3, CTSC,
KISS1, CAV1, PALLD, MYBL2, TBC1D2, TIMELESS, CDC6, RCAN1, SULF1, PSAT1, SMAD9, MRGPRF, LOXL1, PTN, MTCL1, DTL, CDCA3, SCARA3, CHRM2, FZD7, ATP10A, HSPG2, EPAS1, ANLN, FANCI,
RGMB, MYOF, PRR11, CCNB1, CHAF1B, ACTA2, MEIS1, VCL, ALPK2, GBP1, CREB3L1, CLDN11, GREM2, PCDH18, CNN3, BIRC5, KLF2, KIF4A, HACD1, STMN1, CCN2, NSD2, ARSJ, MKI67, MCM10,
LPAR1, APPL2, IRAG1, GADD45B, TCF19, BUB1, POGLUT3, SKA1, P3H2, FAT4, LMOD1, EFEMP1, RRAS2, IGF1R, PKP4, DIAPH3, FLOT1, SHCBP1, CDCA8, C1QTNF5, MYH10, IQGAP3, KANK1, KIF2C, PRC1,
ANKRD1, EZR, FANCD2, LMNB1, KIF20A, KIF18B, ACTC1, PTGER2, ZWINT, SNCAIP, KRT8, FOXL1, CNN1, GPRC5A, ARID5B, FZD2, MOXD1, SH3BP4, KIFC1, ADAMTSL1, KIF23, MARCHF4, PRDX6, FGF1, PEAR1,
FBLN1, THY1, MCAM, AMIGO2, SLC44A2, PRPS1, TES, SLC8A1, XYLT1, DLC1, UCP2, CRIM1, TRAM2, PHGDH, PRICKLE1, LOX, FOXM1, CSRP1, SEMA6A, ANO1, WDR76, COL5A2, PLK1, LMCD1, TAGLN,
FBLN5, CCN1, ASNS, GARRE1, ELN, CYTH3, TPM1, RPS6KA2, UHRF1, C12orf75, MCM4, AMOTL2, NCAPG2, PAWR, YWHAH, IL32, C1orf198, OLFML3, ACTG2, MCM2, IGFBP3, TK1, DDAH1, NEDD9, CORO1C

Study: GSE72407
